# AZD-7648_MIA PaCa-2

Organism: Homo sapiens
Source: Harmonizome dataset Tahoe Therapeutics Tahoe 100M Perturbation Atlas
Set type: drug perturbation
Association: gene-drug perturbation associations by differential expression of gene following drug perturbation
Measurement: gene expression by RNA-seq

AZD-7648 perturbation in MIA PaCa-2 cell line (Tahoe Therapeutics)

Increased expression (100):
MT2A HSP90AA1 GAPDH ERRFI1 PTMA VIM TMSB10 TM4SF1 CD44 CAPRIN2 RPS6 WWTR1 BCAR3 HSP90AB1 PSD3 RPS8 TMSB4X RACK1 RPS3 KMT2E ARHGAP5 RPL36 CXCL8 NFAT5 HNRNPA2B1
HIVEP3 RPL12 VCL RPL23 HSPA8 NT5E NPM1 ANGPTL4 SERPINE1 MT1X RPL26 KLF6 EREG RPS19 GCLM POTEF RPL19 NPAS2 MT1E RPL35 ZBTB38 BIRC3 RPL35A TPT1 PDE10A
LOC102724023 PTPN12 RUNX1 RPL18 ASAP1 BNIP3L EMP1 AREG EGR1 FMNL2 RPL5 CFLAR HSPD1 EIF4G2 HOMER1 TGM2 SRRM2 APLP2 HDAC9 RPL10A LOC112694756 S100A6 RPS4X EIF4A2 EZR
BIRC2 SPAG9 SLC20A1 RAB7A EIF2AK2 SRGN RPS12 EEF1G MACF1 SET EIF4G1 ENO1 RPL32 STAT1 F2R SON RPS27A RPS17 GOLGB1 ZDHHC14 PRDX1 RPL17-C18orf32 RPS27 ATP2B4 RPS21

Decreased expression (100):
SEMA3C, COL5A2, TNS3, DLG1, CFB, SEMA3A, SRGAP1, IL1RAPL1, EPHA4, WARS1, ANXA1, TP63, EHBP1, EFNA5, MBNL2, APOLD1, GPRC5A, TANC2, UAP1, STXBP5, EGFR, CFAP299, RNF213, YEATS2, ISG15,
ALDH1A1, WSB1, ZMYND8, BIRC6, IFIT2, HSP90B1, ZNF292, TNFAIP2, ANKRD28, HSPA5, ARHGAP12, DDX60L, TMEM123, PIAS2, IBTK, RCAN1, MAP4, BRWD1, PIK3C2A, DPYD, PTPRJ, EXOC4, SOD2, APP, PABPC1,
AMBRA1, SLC25A37, RAI1, LRPPRC, N4BP2L2, FNDC3B, ZMYM2, DENND5B, WASF2, EPB41, MTCL1, CDK19, ANKIB1, ZFAND3, BRINP3, CHI3L2, BABAM2, SAA2, IFIT3, GNPDA1, CANX, ANKRD50, CADM2, LPP, PHC3,
CD109, SMCHD1, SAA2-SAA4, SPIRE1, ANKHD1, PAN3, FAM162A, TXNRD1, TNRC6B, PARD3, SFTPA2, LMAN1, SRP54, SLC39A10, CNOT1, TAOK1, STRN3, P4HB, IFI6, RHOA, LUC7L2, TMEM135, PLOD1, XPO1, ALDH7A1
